Set: anabasine-2512
Species: Homo sapiens
Database: Harmonizome dataset CMAP Signatures of Differentially Expressed Genes for Small Molecules
Set type: small molecule perturbation
Association: gene-small molecule associations by differential expression of gene following small molecule perturbation
Measurement: gene expression by microarray

Increased expression (100):
AAGAB ACRV1 ADGRG2 AHNAK ALOX5 BAIAP3 BMP8B C7 CCDC181 CCIN CDH4 CHRNA9 CLCN4 COL10A1 COQ7 CRIM1 CRMP1 CSN2 CTSV CYTH1 DAPK2 DMTN DNMBP EFCAB11 ELOVL2
EPX EXOSC2 FABP3 FBP1 FCGR2C GABRB2 GRPR GTPBP1 H2BC17 H3C8 HNF1B HRK HTR4 ICOSLG IGFBP5 IL1RAPL2 IL3RA ITGA3 KCNK12 KIF25 KRIT1 MED16 MINAR1 MISP MR1
NEBL NFIX NOS1 NOX5 NPY5R NTRK1 PAX5 PCDHGA10 PDLIM7 PEAK1 PHF20L1 PHYHIP PIGR PIK3R1 PLEKHG3 PLK4 POU4F1 PTGER1 PTPRA PYGB RUNX1 SEC14L1 SH3BP1 SHB SLC16A2
SLC22A14 SMTN ST8SIA3 STAP1 STON1 TACC1 TADA3 TAT TCF7L2 TEF TGFB1 TNK1 TSKU TYMP TYRO3 VAV2 VPS50 VPS9D1 VSNL1 WSCD1 ZFTRAF1 ZNF235 ZNF695 ZNF76 ZXDB

Decreased expression (100):
- YJU2 (YJU2 splicing factor homolog)
- STX5 (syntaxin 5)
- JMJD4 (jumonji domain containing 4)
- FMO4 (flavin containing dimethylaniline monoxygenase 4)
- ZNF701 (zinc finger protein 701)
- SLC29A3 (solute carrier family 29 member 3)
- USB1 (U6 snRNA biogenesis phosphodiesterase 1)
- SMAD7 (SMAD family member 7)
- NCF2 (neutrophil cytosolic factor 2)
- THBS3 (thrombospondin 3)
- PGP (phosphoglycolate phosphatase)
- ZNF862 (zinc finger protein 862)
- CHRNA10 (cholinergic receptor nicotinic alpha 10 subunit)
- KCTD7 (potassium channel tetramerization domain containing 7)
- CDH10 (cadherin 10)
- EFNA3 (ephrin A3)
- NOTCH1 (notch receptor 1)
- SLC16A6 (solute carrier family 16 member 6)
- OTUD3 (OTU deubiquitinase 3)
- FAM50B (family with sequence similarity 50 member B)
- HCAR3 (hydroxycarboxylic acid receptor 3)
- MEGF8 (multiple EGF like domains 8)
- ZNF606 (zinc finger protein 606)
- TFAP4 (transcription factor AP-4)
- MICOS10P1 (MICOS10 pseudogene 1)
- ASGR2 (asialoglycoprotein receptor 2)
- BPHL (biphenyl hydrolase like)
- PLTP (phospholipid transfer protein)
- RHOC (ras homolog family member C)
- TNFRSF14 (TNF receptor superfamily member 14)
- ALS2CL (ALS2 C-terminal like)
- RPP25 (ribonuclease P/MRP subunit p25)
- PGGT1B (protein geranylgeranyltransferase type I subunit beta)
- SNX16 (sorting nexin 16)
- F13A1 (coagulation factor XIII A chain)
- APBB1IP (amyloid beta precursor protein binding family B member 1 interacting protein)
- C1orf56 (chromosome 1 open reading frame 56)
- IER3 (immediate early response 3)
- CHST11 (carbohydrate sulfotransferase 11)
- MYH15 (myosin heavy chain 15)
- SKI (SKI proto-oncogene)
- SLC2A6 (solute carrier family 2 member 6)
- MMP9 (matrix metallopeptidase 9)
- PPT2 (palmitoyl-protein thioesterase 2)
- MEF2D (myocyte enhancer factor 2D)
- ZNF696 (zinc finger protein 696)
- MRNIP (MRN complex interacting protein)
- NECAB3 (N-terminal EF-hand calcium binding protein 3)
- CD70 (CD70 molecule)
- SIL1 (SIL1 nucleotide exchange factor)
- RAD54L2 (RAD54 like 2)
- RNF25 (ring finger protein 25)
- FBXL7 (F-box and leucine rich repeat protein 7)
- GSTCD (glutathione S-transferase C-terminal domain containing)
- IFNA14 (interferon alpha 14)
- HP (haptoglobin)
- FAM86C1P (family with sequence similarity 86 member C1, pseudogene)
- SCAI (suppressor of cancer cell invasion)
- POM121 (POM121 transmembrane nucleoporin)
- RIN2 (Ras and Rab interactor 2)
- FAM114A1 (family with sequence similarity 114 member A1)
- FAM204A (family with sequence similarity 204 member A)
- ZNF480 (zinc finger protein 480)
- HAMP (hepcidin antimicrobial peptide)
- ENTPD6 (ectonucleoside triphosphate diphosphohydrolase 6)
- KANSL1L (KAT8 regulatory NSL complex subunit 1 like)
- SMR3A (submaxillary gland androgen regulated protein 3A)
- RHBDF2 (rhomboid 5 homolog 2)
- PTX3 (pentraxin 3)
- BSPRY (B-box and SPRY domain containing)
- ST3GAL5 (ST3 beta-galactoside alpha-2,3-sialyltransferase 5)
- MMP2 (matrix metallopeptidase 2)
- RUSC2 (RUN and SH3 domain containing 2)
- POM121L2 (POM121 transmembrane nucleoporin like 2)
- PKIG (cAMP-dependent protein kinase inhibitor gamma)
- DUSP2 (dual specificity phosphatase 2)
- RAB3A (RAB3A, member RAS oncogene family)
- IFIT1 (interferon induced protein with tetratricopeptide repeats 1)
- COL19A1 (collagen type XIX alpha 1 chain)
- MICAL3 (microtubule associated monooxygenase, calponin and LIM domain containing 3)
- FAM120C (family with sequence similarity 120 member C)
- EEIG1 (estrogen-induced osteoclastogenesis regulator 1)
- RHOBTB2 (Rho related BTB domain containing 2)
- DTX4 (deltex E3 ubiquitin ligase 4)
- CD69 (CD69 molecule)
- MYOC (myocilin)
- RNF122 (ring finger protein 122)
- P2RX5 (purinergic receptor P2X 5)
- HIVEP3 (HIVEP zinc finger 3)
- MYO1E (myosin IE)
- CBX7 (chromobox 7)
- FLT4 (fms related receptor tyrosine kinase 4)
- VEGFB (vascular endothelial growth factor B)
- DNAH17 (dynein axonemal heavy chain 17)
- IGFLR1 (IGF like family receptor 1)
- ZNF32 (zinc finger protein 32)
- MXD3 (MAX dimerization protein 3)
- KIAA0319L (KIAA0319 like)
- CYP17A1 (cytochrome P450 family 17 subfamily A member 1)
- MACF1 (microtubule actin crosslinking factor 1)
